Organism: Homo sapiens
Source: Harmonizome dataset LINCS L1000 CMAP Chemical Perturbation Consensus Signatures
Set type: small molecule perturbation
Association: gene-small molecule associations by differential expression of gene following small molecule perturbation
Measurement: gene expression by L1000 assay

Increased expression (203):
PCSK7, MSN, SQSTM1, MDN1, LINC01278, RSAD1, NAV2, RHBDF1, COL4A1, CRTC3, FAM168A, EXT1, TRAF3, EPB41L2, DENND2B, CDK16, HK1, AZGP1, MAP4K4, RRBP1, MPRIP, PLEKHB1, NCOR2, TENM4, KAT7,
SSRP1, NONO, ARAF, ARHGEF12, ZNF208, SYNPO, SUPT16H, MACF1, DLG5, TFE3, AATF, MAP1B, MAP3K4, LASP1, GOLGA2P5, LAMB2, ACACA, DOCK9, HNRNPU, PRKX, RHOG, ACADVL, SNRNP200, SCAMP3, PPME1,
TUBB2A, FBXO7, CCDC93, PRAF2, PLOD3, RAMP3, SPATA20, WDR6, MAP3K6, GALNT10, RNF220, PCGF2, CST2, HNRNPA2B1, SMURF1, TOM1, MYH10, RBCK1, ILF3, SGSM2, SEMA5A, PNPLA6, FOXN3, FAM168B, PPIL2,
ITPR2, ASTN2, ETNK2, EPHA2, INPP5K, MUC1, ECM1, EP400, CCDC22, TEX261, LTBP2, TBCD, TMEM109, CNGB3, MARCKSL1, JADE1, TPD52, TMEM214, VASH1, SLC16A2, DDAH2, SRPX, POMT1, SMPDL3B, ANXA2P2,
MYH9, CHST3, NISCH, NFE2L1, COL1A1, COL6A3, PPM1G, KCTD3, ARAP1, TYK2, GPRC5A, LPO, POLDIP3, HSD17B3, PARVB, HDGF, CAD, RNPEP, CDKL5, ASAP3, UNC13B, MED12, ATP13A1, WWP2, PIP,
AP2B1, HHAT, TCF7L1, GSPT1, CLIP2, FGD1, MLPH, KLHL3, DST, RNPEPL1, USP22, GPRC5B, FYN, ADGRF5, TNIP2, PLXNA1, ABCF1, KCNS3, HSD17B14, RANBP2, CYP26A1, UBA1, SPTAN1, MDC1, HECTD3,
NFATC1, ATP6V0A4, DNAJB2, CD207, LCK, PARD3, IRGQ, PGAP6, DNMT3B, CROCCP3, YLPM1, SLC25A1, TADA3, SMARCAL1, TSKU, SLC38A7, DPP3, BACE2, MRC2, HLA-F-AS1, TP53BP1, GALNT2, IRX5, MED15, LONP1,
ALG8, IFITM2, CSNK1D, PLA2G6, TTLL1, FOXN1, TAPBP, TNK1, SLC7A5, TRAF1, THNSL2, TRIO, ABHD2, TPP1, ISYNA1, LOXL2, AP1M2, DIAPH1, C1QTNF1, VWF, C22orf46P, OLFML2A, COL6A1, ACADL, PLPP2,
GLOD4, HARS2, HNRNPM

Decreased expression (233):
RPS15A, CCN6, GAD2, DUSP11, RPS7, RPSA, RPS23, CCNH, RPL27, SEC23A, FKBP14, RPL21, LDAH, PPIA, NSUN3, ZNF770, CBFA2T3, DPM1, RPS18, LIAS, RPL39, UEVLD, ODAD2, RPS21, RPL9,
NFE2, RPL23A, NDUFAB1, CACNA2D3, DUT, CEP76, HOXC5, TPRKB, RPLP1, MTMR6, ATP5MG, RECQL, TMEM33, YAF2, TMEM50B, RNF13, IER3IP1, TIAM2, NEIL3, RMI1, USP15, RPL7A, MAP3K7, RPP14, SLC35A1,
KRCC1, ISOC1, STXBP6, MRPL16, COMMD8, SPCS3, SDHD, AP4E1, MAGOH, NDUFB3, SNRPD2, CD200, TMEM168, NDUFB5, RPAIN, UQCR11, RAP1B, AGGF1, SREK1IP1, CENPQ, RPL30, IQCB1, FNTA, ATP5PO, TEFM,
SERPINB2, PSMA7, LEMD3, NUDT11, NDUFB8, CGRRF1, SLC35A5, GMCL1, DYRK4, C1orf174, RPL37A, MRPS22, ANAPC10, LGI2, NTSR2, FAABTP, PTGS2, LIN7B, RPL19, RPS3A, ITGB3BP, AP3S1, RAB21, MAT2B, RPS14,
TIPRL, PPA2, ERGIC2, NDUFB6, HINT1, WDR76, PSMD6, TMA7, MRPS31, SNAP29, CRADD, PKDREJ, CASP4, EIF2S1, SERPINB7, RPL24, SQOR, RYR2, DCK, CFAP20, VRK1, RASGRP2, JAK2, HS2ST1, NHERF4,
NUDT6, PRKCB, BET1, GEMIN2, P2RX1, LIG4, UBE2B, OSBPL8, PMPCB, MPC2, UBE2D2, CAND1, ADH5, ABHD10, RCN2, LY6H, MRPL57, ABHD18, PARPBP, NUP37, OSBPL2, DGKG, CYB5R4, LILRA3, LAMTOR5,
BZW2, RAD52, TEX30, PAGE4, PIGL, SNAP23, MPHOSPH8, TM2D1, GINS1, SMIM8, RIOK2, STK4, SST, PPID, PDS5B, SNX2, MYNN, RPL17, TAF7, MYB, FANCI, IREB2, MRPL39, DAPP1, TIMM8B,
LINS1, TTC1, CDC6, AUNIP, IFT52, TSG101, MRPL35, COX7A2L, CCNC, ELP4, RPS27A, CTLA4, ORC4, PGGT1B, MRPL52, CHMP5, ELOB, THOC7, HOXC4, DLGAP2, ARHGDIG, NDUFS4, STIMATE, HOXD11, MIS12,
ATG12, COXFA4, MMP1, PRR5L, GTF2E1, PTPRO, GINS4, ASNSD1, IFT74, RSL24D1, DRD5, PDIA2, ADPGK, MOCS2, ORM1, TCF21, RPL32, CTSV, NDUFS3, WASHC4, PRDM10, SMAD5, THAP3, ZBTB25, PSMA2,
CYP46A1, PDYN, EXOSC8, CYP27B1, PDLIM3, HPF1, ZNF767P, OIP5

Gene set: BRD-K00537235
